# AD-52-UZ45_0.1uM

Organism: Homo sapiens
Source: Harmonizome dataset NIBR DRUG-seq U2OS MoA Box Gene Expression Profiles
Set type: drug perturbation
Association: gene-drug perturbation associations by differential expression of gene following drug perturbation
Measurement: gene expression by RNA-seq

Dose=0.1uM, Chemokine CCR2 (MCP-1 Receptor) Antagonists;Chemokine CCR5 Antagonists targeting CCR5, CCR2 (Novartis)

Increased expression (30):
NONO, NT5DC2, CCT7, EIF5AL1, OLFML3, COX8A, PHPT1, SULT2B1, MFAP2, BLVRB, NDUFB10, NDUFA3, POLR2L, APEH, RPL37A, SNX8, SF3B6, SNRPB, NDUFA11, NHS, CAVIN1, RPP21, HSD17B10, CDC20, P2RX4,
STMP1, NDUFA13, SIGMAR1, LGALS1, SSR4

Decreased expression (28):
SH3GLB2, BCL7B, UBXN11, RBBP6, WDR54, LPIN1, HERPUD1, NME1-NME2, HRNR, TPT1, C15orf61, ACKR3, CCT2, CDK4, RPL12, NLRP2B, SOD2, ADORA2A, RPN1, DYNLL1, RPL9, RPS20, RPL3, MARVELD1, RAB3B,
UBE2L6, HSBP1, YBX1
